Gene list: MED12
Species: Homo sapiens
Database: Harmonizome dataset LINCS L1000 CMAP CRISPR Knockout Consensus Signatures
Description: mediator complex subunit 12. The initiation of transcription is controlled in part by a large protein assembly known as the preinitiation complex. A component of this preinitiation complex is a 1.2 MDa protein aggregate called Mediator. This Mediator component binds with a CDK8 subcomplex which contains the protein encoded by this gene, mediator complex subunit 12 (MED12), along with MED13, CDK8 kinase, and cyclin C. The CDK8 subcomplex modulates Mediator-polymerase II interactions and thereby regulates transcription initiation and reinitation rates. The MED12 protein is essential for activating CDK8 kinase. Defects in this gene cause X-linked Opitz-Kaveggia syndrome, also known as FG syndrome, and Lujan-Fryns syndrome. [provided by RefSeq, Aug 2009] (NCBI Entrez Gene Database, 9968)
Link: https://ncbi.nlm.nih.gov/gene/9968
Set type: gene perturbation
Association: gene-gene associations by differential expression of gene A following perturbation of gene B
Measurement: gene expression by L1000 assay

Increased expression (249):
IFI27, IFI6, ISG15, IFIT1, XIC, MX1, IFITM1, AGR2, PLAAT3, RSAD2, MAP7, PLXNC1, PROM1, IFI44L, BST2, CXCL10, TCTA, MICAL2, PLAT, LXN, DDX60, AMIGO2, RIGI, SRC, CXCL11,
NID2, OAS3, MMP1, CDH17, FN1, SCGB2A1, ZBTB20, MXRA5, ENC1, GOLGA8H, LAMB1, IRF7, STK10, F2RL1, SIDT2, CHP1, PARP12, MTMR11, PLOD2, LGALS1, OLFM4, XAF1, TOX3, STX3, GJA1,
LCN2, IFIT3, CLEC2B, TSPAN13, PHACTR2, PAK1, SERPINA1, RARRES1, SLC25A13, OAS2, PCK1, PLAAT4, VTCN1, COL5A2, CXADR, SLC26A2, CXCL9, TICAM1, KANK1, TRIM44, CRIP1, SYNE1, HERC6, FCGBP, PPIC,
PTPRA, SLC20A1, PDGFRA, TTC39A, CLCA1, CDH1, TAP1, SPATA20, HGD, COMP, TRIM22, AEBP1, RNASE1, ABCA8, ADAMDEC1, ITGA4, ENPP1, DPP4, KLHDC2, MX2, MLPH, AAMDC, CDKN2A, PSMB9, DEGS1,
NT5E, GALC, PTGIS, SLC46A3, MINK1, ZG16, EPCAM, MLLT3, FSTL1, GPX2, TXNIP, KRT18, GZMA, S100A10, ALDH1A1, SP110, CGA, PTCH1, PTPRD, THBS1, AKR7A2, OAS1, APOC1, MYO6, SATB2,
UGDH, CD300A, CLDN3, SYNJ2, TUBB6, SPINK2, MVP, TPSAB1, ALG8, LAPTM4B, SMC1A, REEP5, CD163, MERTK, SGK1, IFIH1, ELOVL5, IFI35, SLC39A8, DSP, UGT2B17, MYB, BLTP2, CASP10, IRF9,
VAV3, OASL, RCAN2, LAMC1, AXL, IFI44, PBLD, HEPH, ACSM3, UBE2L6, SMAD7, SPINT2, ERAP2, IFIT2, THAP12, ARHGEF12, BTBD3, F2R, TGFB1I1, LGALS3BP, SCGB2A2, WIF1, LSM5, TNFSF4, TPP1,
NAAA, GALNT10, CTSS, MGP, CFB, TPD52, MYO5C, MINPP1, MYOF, WFS1, RAP1GAP2, PEG3, IQGAP2, SKAP2, PLS1, USP18, STXBP2, MGST3, NOTCH2NLA, LTBP2, CCDC92, IDO1, SLC44A4, AHNAK2, PIGR,
BTN3A2, PSMB8, TAX1BP3, KCTD12, BLTP1, ATP10B, MYRF, UNC13B, SHTN1, GDF15, ZMYND8, SPARC, GPX3, MALL, DACT1, FNBP1L, KRT20, ASRGL1, IFITM2, STS, STAT1, REG3A, SORT1, POLR1D, ACSL5,
ALDH1A3, GNAI1, ATP9A, TENT5A, SPINK1, SLC25A24, PCNA, TECPR2, SFRP4, ESRP1, COL1A1, RABGAP1L, WWTR1, AKT3, TBC1D4, KRT8, PTK2B, EZR, IL6R, C2CD5, NVL, RBL2, RPS27L, SLC26A3

Decreased expression (249):
RPS4Y1, MYBPC1, CYP1B1, CXCL12, CSTA, LTF, PPP1R3C, RTN2, NUSAP1, IGFBP2, CXCL5, KRT13, MAL, TTN, DIPK1A, CSRP2, TNNI1, MYOZ2, KLHL41, ACTA1, P3H2, AQP3, MYL1, RGCC, ACTC1,
KDM5D, KYNU, PDE4B, MYL11, KRT14, SPRR3, MSMB, SLN, MYL2, UGT2B28, FABP6, TBC1D31, SLC6A8, TNNC1, CSRP3, MYOT, DES, TSPYL5, EIF1AY, TPM3, ID3, MOXD1, NREP, NIBAN1, OLFML2A,
NMU, CLDN10, ETNPPL, S100A9, SLC2A5, POU2AF1, S100A2, MB, TNNC2, S100A8, MYH2, HLA-DQA1, ELANE, EEF1A2, CDC6, POPDC3, EHHADH, RYR1, OLFM1, ARNT2, MCOLN1, LCP1, PHLDA1, TFRC, TXNL4B,
EREG, CEMIP, IFRD2, AOPEP, ORC1, NEFM, DAXX, C7, CETN2, RFC2, GRB14, IDH2, KRT17, ATP2A1, MEF2C, CA2, RFC5, LY6D, FGF13, MNS1, SIX2, PLCB1, SMPX, YBX3, GRB7,
CKM, CAV2, GAP43, FOXG1, C14orf132, CAPN6, PKIA, POLR2I, HBB, TNNI2, CD1E, ATAD2, UBQLN2, KRT15, PSMD5, CA3, SERPINB3, DDX3Y, SOX11, CHRDL1, STATH, NUDT9, ARHGEF10, ENPEP, HSPB3,
GOT1, SHB, KCNG1, MAGEA3, NT5DC2, L1CAM, NES, EXOSC7, APEX1, FAIM2, ENPP2, RSL1D1, REEP1, CASQ1, SNAP25, HYAL1, AUTS2, TNNT1, MME, NMD3, SNCAIP, FXYD6, PPIF, FMO3, LDB2,
TPI1, EXO1, SLC2A1, ATF4, COPS7A, STEAP3, FPGS, RGS3, PSAT1, ALOX15B, EMX2, PRKD3, PRMT1, CTNNAL1, GARS1, SLC4A1, FKBP4, ADGRE5, BMP7, INHBE, FABP7, SRD5A1, COX6A2, SMCO4, CD1B,
SPRR1A, FNBP1, DHRS3, GALNT14, CHEK1, TRIB3, MMP2, TEAD4, TPM2, DAZAP2, AURKB, RET, FGG, ADGRG2, H1-10, MYOM1, SELENOP, LIG1, LYPD3, PRR16, CADPS2, EGR2, LINC00623, EXOSC5, POLD1,
MUC5B, HSPA4L, TRDN, SERPINB4, MLF2, RHCG, PAX5, DSG3, USP13, CCT4, DPYS, BPIFA1, NR2F1, NPY1R, CCL22, POU4F1, CLCA2, GATM, TBX2, KMO, NTRK2, GPC3, GABRE, CAV1, RPL14,
CDK14, ANOS1, MYBPC2, SPC25, TUSC3, GLUL, CCL20, CYB5A, IL15, STAC, TSPAN6, MYH8, CYP2A6, SPRR1B, PHB2, SET, MYL3, MYH7, CDCA3, UQCRC2, XPO7, CARTPT, ZNF232, RELB
